Gene set: MCF7 TRICHOSTATIN A 10UM 24H
Species: Homo sapiens
Database: Enrichr library Sciplex Drug Perturbation Signatures 2025
Set type: genes differentially expressed after treatment with a drug or compound
Resource: https://jaspar.elixir.no/

Up-regulated or higher (499):
AAMDC, ABCB9, ABHD18, ABHD3, ABTB2, ABTB3, ACAP2, ACLY, ACOT7, ACSBG1, ACSL3, ACSL4, ACTG1, ADAMTS17, ADAMTS6, ADGRV1, AFG2A, AGMO, AGTPBP1, AHNAK2, AHR, AKAP13, ALDOC, APLP2, APOD,
ARHGAP26, ARHGAP9, ARIH1, ARIH2, ARL13B, ARL6IP1, ARL8B, ARRDC4, ASCC3, ASL, ATF7IP2, ATG2A, ATG4B, ATP1B2, ATP1B3, ATP2B4, ATP5F1B, ATP6AP2, ATP6V0A1, ATP6V0B, ATP6V0D1, ATP6V1A, ATP6V1D, ATP6V1H, ATRN,
BACH2, BAIAP3, BBS9, BCKDHB, BMP2K, BOLA1, BSG, BTG1, C1S, CACUL1, CADM2, CALM1, CALN1, CALR, CALU, CAP1, CCDC148, CCDC186, CCDC47, CCDC88A, CCNK, CCNYL1, CCSER2, CDC42BPB, CDKL5,
CEACAM20, CEP112, CERS6, CFAP299, CGREF1, CHCHD2, CHKA, CHPF, CLCN3, CLCN7, CLEC4C, CLIP2, CLTCL1, CLU, CNNM2, CNNM4, CNTN1, COG5, COL26A1, COTL1, COXFA4, CPEB4, CPED1, CPM, CRISPLD2,
CRY1, CYP46A1, CYTH3, DACH2, DAD1, DBI, DCXR, DENND2C, DENND3, DHRS2, DMGDH, DNAAF1, DNAAF3, DNAH12, DNAH3, DNAH7, DNAI1, DNAJB1, DNAJC1, DOCK4, DPF3, DPM1, DUS2, DYNC1H1, DYNC2H1,
DYNLL2, DZANK1, EDA, EEF2, EGFL7, EGLN3, EHD1, EIF5B, ELL2, ELMO1, EML4, EML6, ENPP2, EPB41L5, EPPK1, ERBB4, ERN1, ESPN, ESRRG, ETV7, EXOC6B, EXT1, FAM117A, FAM120B, FAM13B,
FAM174B, FAM222A, FAM234A, FAM91A1, FARSB, FBH1, FBXL2, FBXL20, FBXO33, FDFT1, FGD6, FGF12, FHIT, FIRRM, FLNA, FMN1, FRMD5, FRYL, FSTL5, FTCD, FTH1, FTL, FTO, GABRB3, GBP2,
GCLC, GCNT2, GDE1, GFPT2, GLS2, GMCL1, GNA11, GNS, GOLM2, GOLT1A, GPATCH2L, GPR137C, GPR155, GRB2, GRN, GSK3B, H1-10, H2AC6, H2BC15, H2BC18, H2BC21, H2BC5, H2BC8, H3-3B, H3C12,
H4C8, HADHB, HEATR5A, HERC1, HIBCH, HIP1, HLTF, HMGCR, HMGCS1, HS6ST1, HSD17B11, HSP90AA1, HSP90B1, HYCC1, HYCC2, IDH1, IDI1, IFRD1, ILRUN, INPP5A, INSIG1, IRGM, ITPR2, JPT1, KCNAB1,
KCNN2, KIAA0513, KIAA1328, KIDINS220, KIF3A, KIF5C, KLHL13, KLHL28, KLHL29, KNTC1, KPNA2, KREMEN1, KTN1, L2HGDH, LDAF1, LDAH, LGMN, LIMA1, LMBR1, LMTK2, LMTK3, LPIN1, LRPAP1, LRPPRC, LYST,
MACROD2, MAN1A2, MAP3K13, MAPK8, MARCHF3, MARCHF6, MAX, MCCC1, MED9, METAP2, MFSD8, MIA3, MICALL2, MICU1, MINDY3, MLF1, MLLT3, MORF4L1, MPP2, MRPL13, MT1X, MTHFR, MUSK, MVD, MYL6,
MYO9B, NARS2, NBEA, NBEAL1, NCAM1, NCEH1, NCOA3, NDUFA2, NEK1, NFATC3, NFU1, NME7, NOSIP, NPC1, NPC2, NPTN, NR6A1, NRXN3, NSMCE2, NTNG2, NUP58, NXN, ORC5, ORMDL2, OSBPL8,
OTUD7A, OTULINL, P4HB, PABPC1, PAG1, PALLD, PANK3, PARN, PARP16, PARP4, PBX4, PCBP3, PCDH9, PCNX4, PCYOX1, PEAK1, PHF14, PIAS1, PILRA, PITPNA, PITRM1, PLCL1, PLD3, PLEKHH2, PLEKHM3,
PNPLA8, PPFIA1, PPHLN1, PPM1D, PPM1E, PPP1R10, PPP1R12B, PPP1R13B, PPP2R3A, PRIM2, PRKCA, PRUNE2, PSMD6, PTGES2, PTPN1, PTTG1IP, R3HCC1, R3HDM1, RAB1A, RAD51B, RALGAPA1, RALGAPA2, RALY, RARS1, RB1CC1,
RBBP5, RERE, RILPL2, RLF, RNASE7, RNF114, RNF19A, RNF216, RNFT2, ROBO1, RORA, RPL11, RPL28, RPL32, RPL38, RPL3L, RPLP1, RPS12, RPS21, RPS5, RPS6KA2, RSU1, RUNDC3B, SBNO1, SCD,
SCGB1D1, SEL1L, SELENOP, SEMA4D, SENP5, SEPTIN6, SERTAD2, SETX, SEZ6L2, SFTPA2, SGPL1, SH3GL3, SKIC3, SLC16A10, SLC23A1, SLC25A21, SLC35F4, SLC38A10, SLC45A4, SLC6A6, SLC9A1, SLCO2B1, SMG1, SMYD3, SND1,
SNX25, SNX29, SOAT1, SORBS1, SPAG9, SPATA17, SQSTM1, SREBF1, SRGAP2, SSBP2, SSR1, STAT1, STAT3, STK24, SUFU, SUN1, SYAP1, SYNGR1, TAF12, TAF3, TAMM41, TAOK3, TASP1, TCN2, TDRKH,
TECPR1, TENM1, TEX14, TEX2, THEM4, TIMP3, TM7SF2, TMBIM6, TMEM127, TMEM135, TMEM14C, TMEM184C, TMOD2, TMPRSS9, TNFRSF10B, TOM1L2, TOR1AIP2, TP53BP1, TP63, TPCN1, TPT1, TRIM2, TRIM37, TTC1, TUBA1A,
TUFT1, TXNDC11, TXNDC16, TXNIP, TXNRD1, TYW1, TYW1B, UBE2D2, UBE2E2, UBE2H, UBE4A, UBL4A, UBR3, UGGT1, USP15, USP54, USP8, USP9X, VCL, VDAC2, VGF, VPS41, VPS53, VWA8, WASHC4,
WDPCP, WDR19, WDR37, WDR44, WDR47, WDR7, WDR70, WIPI1, WSCD1, XPNPEP3, XPR1, XRRA1, ZBTB20, ZCCHC14, ZER1, ZFAND6, ZFP90, ZHX3, ZKSCAN1, ZKSCAN5, ZMIZ2, ZNF217, ZNF281, ZSWIM6

Down-regulated or lower (499):
ABHD2, ABL1, ACBD6, ACTN1, ACTN4, ADAMTS19, ADCY1, ADCY9, ADGRG6, ADIPOR2, ADNP, AGAP1, AGO2, AGR2, AHNAK, AK1, AKAP9, ALCAM, AMZ1, ANK3, ANKRD11, ANKRD17, ANP32B, ANXA2, AOPEP,
APBB2, APP, APPBP2, AREG, ARFGEF1, ARFGEF3, ARHGAP10, ARHGAP11B, ARHGAP35, ARID1A, ARID1B, ARID2, ARID4B, ARSG, ASAP2, ASH1L, ASPM, ATAD2, ATAD2B, ATP8B1, ATP9A, ATRX, ATXN1, ATXN2, ATXN7,
ATXN7L1, AVL9, B4GALT1, BAZ1A, BAZ2B, BBX, BCAS3, BCAS4, BCL2, BICD1, BIRC6, BMP7, BMPR1A, BMPR2, BPTF, BRIP1, BRWD1, CA12, CACNG4, CALCR, CARMIL1, CCDC170, CCND1, CCNI, CCSER1,
CDC42BPA, CDK17, CELSR1, CELSR2, CHD6, CKAP5, CLDN3, CLIP1, CLSTN1, COBLL1, COL4A5, COP1, COX6C, CREBBP, CSDE1, CSE1L, CSNK1A1, CTBP2, CTCF, CTNNA1, CTNND2, CTSD, CUEDC1, CUX1, CXXC5,
CYRIB, DCAF5, DCDC2, DDX6, DENND1A, DGKH, DIAPH2, DICER1, DIP2B, DLG1, DLG5, DNAJC5, DNMBP, DOCK1, DSCAM, DSPP, DTNA, ECPAS, EEIG1, EIF2AK2, EIF4B, EIF4G1, EIF4G3, ELAPOR1, ELOF1,
ELP2, EMP2, ENO1, ENOSF1, EPS15L1, ERBB3, ERBIN, ESR1, ESRP1, ETFA, EVL, EXOC4, FAM120A, FAM193A, FANCC, FANCI, FBP1, FBXL17, FBXO11, FCHSD2, FDPS, FGF13, FKBP4, FLNB, FNBP4,
FOXO3, FOXP1, FUT8, FXYD3, FZR1, GABPB2, GALNT6, GAPDH, GAPVD1, GATA3, GFRA1, GNA14, GNAQ, GNAS, GNB1, GNGT1, GPC6, GPRC5A, GREB1, GREB1L, GRHL2, GSE1, GTF2I, GTF2IRD1, HACD2,
HDGF, HDGFL3, HDLBP, HEATR6, HECTD1, HECW2, HIF1A, HIPK2, HMGB1, HNRNPU, HNRNPUL1, HP1BP3, HS6ST3, HSPB1, HUWE1, IGF1R, IGFBP4, IGFBP5, INPP4B, IQANK1, IRS1, ITGB4, ITPRID2, JARID2, JMJD1C,
JUP, KANSL1, KAT6B, KCNK6, KDM2A, KIF13A, KMT2C, KMT5B, KPNB1, KRT18, KRT19, KRT8, KYNU, LARGE1, LARP1, LARP4B, LDLRAD4, LGALS3, LONRF2, LPCAT1, LPP, LRBA, LRIF1, LRMDA, LRP10,
LRP1B, LSM14A, LY6E, MACF1, MALRD1, MAML3, MAN2A1, MAP3K1, MAP3K20, MAP4, MAP4K3, MAP7, MAPK1IP1L, MAPKAP1, MARK3, MAST4, MB21D2, MBNL1, MCCC2, MED13, MED13L, MIDEAS, MIS18BP1, MKI67, MLLT10,
MLPH, MREG, MRTFA, MSI2, MTCL2, MTDH, MYO5C, MYO6, MYOF, MZT2A, NAALADL2, NAV1, NCKAP5, NCOA2, NCOR1, NEBL, NECAB1, NF1, NFIB, NHSL1, NIPBL, NMD3, NOS1AP, NOTCH3, NPAS3,
NPNT, NR2F2, NRCAM, NRG3, NRIP1, NRP1, NSD1, NSD2, NT5C2, NUCKS1, NUP160, PACS1, PAN3, PARD3, PARD3B, PARD6B, PATJ, PAWR, PBX1, PBX3, PCDH7, PCDHB16, PCED1B, PCSK6, PDE8A,
PDS5A, PDXK, PGCKA1, PGR, PHACTR2, PHC3, PHIP, PIEZO1, PIK3CB, PIK3R1, PITPNC1, PKN2, PKP4, PLCB1, PLOD2, PLXDC2, PMEPA1, POTEF, PPDPF, PPP2R5E, PRC1, PRKCE, PRLR, PRR11, PRRC2B,
PSMA7, PTBP3, PTGES3, PTK2, PTPRF, PTPRG, PTPRK, PUM1, PUM2, PUS7, PXDN, R3HDM2, RAB22A, RAB31, RABL6, RAD21, RBM39, RBM47, RBPMS, RDX, REV3L, RFX7, RGS6, RHOBTB3, RHPN2,
RMND1, RMND5B, RNASE12, RNASE3, RNF115, RNF213, RPRD2, RPS11, RPS29, RPS8, RREB1, RUNX1, S100A10, SACK1B, SBF2, SCAF11, SCUBE2, SDK1, SEMA3C, SENP6, SEPTIN9, SET, SETD2, SGCG, SH3BP5,
SH3RF1, SHANK2, SHISA9, SHTN1, SIDT1, SIPA1L1, SKA2, SLC24A3, SLC25A24, SLC25A25, SLC38A1, SLC39A6, SLC6A14, SLC7A2, SLTM, SMAD3, SMARCC1, SMIM14, SMIM44, SMURF1, SNX6, SOS1, SPATS2, SPIDR, SPIRE1,
SPNS1, SPOPL, SPPL2A, SPPL3, SPTSSB, SREBF2, SRGAP1, SRPK2, SRRM2, SRSF4, ST6GALNAC2, STAG2, STARD13, STC2, STK38, STRN3, SUCLG2, SULF2, SUMF1, SVIL, SYNE2, SYT1, SYTL2, TANC2, TAOK1,
TBC1D5, TBC1D9, TBL1X, TBL1XR1, TCERG1, TCF12, TCF25, TENM3, TET2, TFF1, THOC2, THOC7, THRB, THSD4, TLK1, TLK2, TMCC1, TMEM150C, TMEM164, TMEM64, TMPO, TMPRSS4, TNRC18, TOM1L1, TPD52,
TPD52L1, TPM4, TRIM33, TRIM56, TRIO, TRPM7, TRPS1, TSC22D1, TUBA1B, TULP4, UBC, UBE2E1, UBE2K, UBE2R2, UBR5, UBTF, UBXN4, UGDH, UNK, USP3, USP32, USP34, UTRN, UVRAG, VEZT,
VGLL4, VKORC1L1, VPS13B, VPS72, VSIG10, WAC, WNK1, WWOX, XBP1, XRCC5, YWHAE, YWHAZ, ZC3HAV1, ZFAND3, ZFHX3, ZFR, ZHX2, ZMYM2, ZMYND11, ZMYND8, ZNF148, ZNF609, ZNF652, ZNRF1
